Organism: Homo sapiens
Source: Enrichr library LINCS L1000 Chem Pert
Set type: genes differentially expressed after treatment with a drug or compound
Resource: https://clue.io/

Up-regulated or higher (130):
- ABAT (4-aminobutyrate aminotransferase)
- ABCA5 (ATP binding cassette subfamily A member 5)
- ABHD4 (abhydrolase domain containing 4, N-acyl phospholipase B)
- ACAA1 (acetyl-CoA acyltransferase 1)
- ACSF2 (acyl-CoA synthetase family member 2)
- ADGRG1 (adhesion G protein-coupled receptor G1)
- AGT (angiotensinogen)
- AKR1C1 (aldo-keto reductase family 1 member C1)
- AKR1C2 (aldo-keto reductase family 1 member C2)
- AKR1C3 (aldo-keto reductase family 1 member C3)
- ALDH6A1 (aldehyde dehydrogenase 6 family member A1)
- ALDH8A1 (aldehyde dehydrogenase 8 family member A1)
- ALDOC (aldolase, fructose-bisphosphate C)
- AMACR (alpha-methylacyl-CoA racemase)
- ANOS1 (anosmin 1)
- APOE (apolipoprotein E)
- AQP4 (aquaporin 4)
- ARMCX3 (armadillo repeat containing X-linked 3)
- ATP8A1 (ATPase phospholipid transporting 8A1)
- BBOX1 (gamma-butyrobetaine hydroxylase 1)
- C5 (complement C5)
- CAT (catalase)
- CCNG2 (cyclin G2)
- CDKN2C (cyclin dependent kinase inhibitor 2C)
- CEBPA (CCAAT enhancer binding protein alpha)
- CES1 (carboxylesterase 1)
- CFB (complement factor B)
- CHI3L2 (chitinase 3 like 2)
- CLIC3 (CLIC family member 3)
- CPS1 (carbamoyl-phosphate synthase 1)
- CRYAB (crystallin alpha B)
- CYBA (cytochrome b-245 alpha chain)
- CYFIP2 (cytoplasmic FMR1 interacting protein 2)
- DAPK1 (death associated protein kinase 1)
- DBI (diazepam binding inhibitor, acyl-CoA binding protein)
- DDIT4 (DNA damage inducible transcript 4)
- DDX3Y (DEAD-box helicase 3 Y-linked)
- DECR1 (2,4-dienoyl-CoA reductase 1)
- DHRS7 (dehydrogenase/reductase 7)
- DUSP1 (dual specificity phosphatase 1)
- EIF1AY (eukaryotic translation initiation factor 1A Y-linked)
- ELP1 (elongator acetyltransferase complex subunit 1)
- EPS8L2 (EPS8 signaling adaptor L2)
- ERBB2 (erb-b2 receptor tyrosine kinase 2)
- FABP1 (fatty acid binding protein 1)
- FAH (fumarylacetoacetate hydrolase)
- FAM171A1 (family with sequence similarity 171 member A1)
- FGFR3 (fibroblast growth factor receptor 3)
- FGG (fibrinogen gamma chain)
- FOLR1 (folate receptor alpha)
- FOXO4 (forkhead box O4)
- FTH1 (ferritin heavy chain 1)
- GATM (glycine amidinotransferase)
- GDPD5 (glycerophosphodiester phosphodiesterase domain containing 5)
- GPM6A (glycoprotein M6A)
- GPRC5B (G protein-coupled receptor class C group 5 member B)
- GPX3 (glutathione peroxidase 3)
- GSTA1 (glutathione S-transferase alpha 1)
- GSTA4 (glutathione S-transferase alpha 4)
- HDAC6 (histone deacetylase 6)
- HMGCS1 (3-hydroxy-3-methylglutaryl-CoA synthase 1)
- HMGCS2 (3-hydroxy-3-methylglutaryl-CoA synthase 2)
- HMGN3 (high mobility group nucleosomal binding domain 3)
- HMOX1 (heme oxygenase 1)
- HSDL2 (hydroxysteroid dehydrogenase like 2)
- ID2 (inhibitor of DNA binding 2)
- IDH2 (isocitrate dehydrogenase (NADP(+)) 2)
- IMPA2 (inositol monophosphatase 2)
- KCNJ16 (potassium inwardly rectifying channel subfamily J member 16)
- KDM5D (lysine demethylase 5D)
- KLF4 (KLF transcription factor 4)
- KLHDC2 (kelch domain containing 2)
- KRT6A (keratin 6A)
- KYNU (kynureninase)
- LIMCH1 (LIM and calponin homology domains 1)
- MAF (MAF bZIP transcription factor)
- MAGED1 (MAGE family member D1)
- MAOA (monoamine oxidase A)
- MAP7 (microtubule associated protein 7)
- MINDY1 (MINDY lysine 48 deubiquitinase 1)
- MT1M (metallothionein 1M)
- MTMR11 (myotubularin related protein 11)
- MVP (major vault protein)
- MYO10 (myosin X)
- MYO6 (myosin VI)
- NBR1 (NBR1 autophagy cargo receptor)
- NDRG2 (NDRG family member 2)
- NFIL3 (nuclear factor, interleukin 3 regulated)
- NIPSNAP1 (nipsnap homolog 1)
- NR1D2 (nuclear receptor subfamily 1 group D member 2)
- NRCAM (neuronal cell adhesion molecule)
- NXT2 (nuclear transport factor 2 like export factor 2)
- PDCD4 (programmed cell death 4)
- PDZK1 (PDZ domain containing 1)
- PGC (progastricsin)
- PHYH (phytanoyl-CoA 2-hydroxylase)
- PIK3R1 (phosphoinositide-3-kinase regulatory subunit 1)
- POR (cytochrome p450 oxidoreductase)
- PROM1 (prominin 1)
- PTX3 (pentraxin 3)
- QDPR (quinoid dihydropteridine reductase)
- QPRT (quinolinate phosphoribosyltransferase)
- R3HDM2 (R3H domain containing 2)
- RARRES1 (retinoic acid receptor responder 1)
- RBKS (ribokinase)
- RBP1 (retinol binding protein 1)
- SEL1L3 (SEL1L family member 3)
- SERPINA3 (serpin family A member 3)
- SESN1 (sestrin 1)
- SH3YL1 (SH3 and SYLF domain containing 1)
- SIDT2 (SID1 transmembrane family member 2)
- SLC26A2 (solute carrier family 26 member 2)
- SLC47A1 (solute carrier family 47 member 1)
- SLC4A4 (solute carrier family 4 member 4)
- SNHG32 (small nucleolar RNA host gene 32)
- SRC (SRC proto-oncogene, non-receptor tyrosine kinase)
- STAT3 (signal transducer and activator of transcription 3)
- SYNE2 (spectrin repeat containing nuclear envelope protein 2)
- TBX2 (T-box transcription factor 2)
- TCEAL4 (transcription elongation factor A like 4)
- TDRD7 (tudor domain containing 7)
- TF (transferrin)
- TGM2 (transglutaminase 2)
- TMSB15A (thymosin beta 15A)
- TMT1A (thiol methyltransferase 1A)
- TXNIP (thioredoxin interacting protein)
- UGT2B28 (UDP glucuronosyltransferase family 2 member B28)
- VAT1 (vesicle amine transport 1)
- WWOX (WW domain containing oxidoreductase)
- ZBTB38 (zinc finger and BTB domain containing 38)

Down-regulated or lower (117):
SLC2A1, CD74, ADM, IGL, SLC20A1, CALD1, PAWR, ESR1, RRS1, TNNT1, CDC45, PGK1, IGKC, IER3, CEMIP2, MMP9, TGFBR2, ANXA1, COL1A2, ECT2, COL6A3, SPRY1, SLC2A3, BYSL, GRWD1,
ACTG2, MYC, RGS16, LOXL2, PDLIM3, NME1, CEMIP, XBP1, STK17A, PHLDA2, SPRED2, DHRS2, FHL2, NQO1, NOP16, HES1, SLC25A32, ODC1, SPRY4, ACTN1, IGKV4-1, UPP1, IGHM, MAFF, TSPAN4,
JCHAIN, F2RL1, SLC5A3, DUSP5, INPP1, NOLC1, TLR4, UFD1, ELK3, HLA-DRB1, TMEM158, THY1, SLC16A3, LGALS3, JAG1, FOSL1, PLAT, SHC1, AREG, WDR3, S100A9, SPTAN1, HK2, THBS1, FST,
PKM, ZNF395, CLDND1, ADORA2B, ICAM1, COL10A1, PAK1IP1, DUSP6, XIST, ASPH, CCN1, FBN1, DDX21, COL11A1, PNO1, FAT1, SLC12A2, ETS2, HLA-DRA, FILIP1L, STEAP1, SDC2, ADAM9, EGR1, THBS2,
EIF1AX, CD55, TFRC, RRM2, ABCE1, VCAN, MCAM, EGR3, IPO13, HLA-DPA1, TLCD3A, TENT4A, PLAU, PHLDA1, KIT, PTGER2, CXCL9

Gene list: LJP009 HEPG2 24H-PD-0325901-0.04
